Organism: Homo sapiens
Source: Harmonizome dataset LINCS L1000 CMAP CRISPR Knockout Consensus Signatures
Set type: gene perturbation
Association: gene-gene associations by differential expression of gene A following perturbation of gene B
Measurement: gene expression by L1000 assay

Increased expression (250):
S100A9, S100A8, CXCL8, LCN2, LTF, ITGAM, MDK, CSTA, PAK1, MNDA, SLPI, TIMM9, EGR3, RGS4, S100A12, LST1, TNFSF10, SERPINH1, ANXA3, CTSH, LEF1, EVI2A, CYP1B1, S100A7, HSPA6,
ATF3, SLC25A14, NCF2, CRISP3, BAMBI, TCN1, ALOX5, CX3CR1, FCER1G, F2RL1, OGFRL1, NAMPT, CYBB, MICAL2, PLBD1, PRKAR2B, AIF1, ELOVL5, GADD45A, CLEC4A, GPR65, CD86, SELL, TACSTD2, FABP5,
BIRC3, MPC2, FGFR1, FCN1, FPR1, BIK, MMP9, STEAP1, ENC1, SYNGR3, HLA-DQA1, DDIT3, CST7, LCP1, GBP1, CEACAM8, PHLDA2, CEMIP, CLEC7A, FAM171A1, ANXA1, PSTPIP2, BPI, MYO1B, KRT10,
MARCKS, DEFA4, CXCL10, ARG1, LAPTM4B, PDCD10, CHI3L1, PITX3, IFRD1, GOLT1B, SAT1, LYN, ARID4A, THBS1, CXCL11, CNN3, HSPA1A, FGL2, RNASE6, ALOX5AP, MRPL33, H1-2, ARAP2, TRIB2, NCF4,
DNMT3A, KLK7, PARD3, SFRP4, MMP8, EGR1, GZMK, DNAJB9, APOBEC3G, IFI30, FYB1, RCAN1, IL1RN, C5AR1, LORICRIN, LY96, CTSG, RALB, ARHGAP26, CD48, ALDH2, GJA1, GAB2, STXBP6, CAPN3,
CLNS1A, MAFB, RELB, S100A2, INHBA, LGALS2, FOS, ITGA4, BCL2A1, CCNA2, CD52, PLAAT4, TGFBI, XIC, CTBS, STK38L, LYRM4, VSNL1, KRT81, KRT17, SLC2A3, BIN2, CCDC6, EGR2, S100P,
JMJD6, SERPINA1, AP1S2, NRBF2, IL2RG, GALC, ATP5MJ, COMMD3, RGS10, DACT1, SPON1, NCF1C, CFI, MX1, UGCG, PLEKHB1, AAMDC, PGGHG, ANO10, CCN3, LY86, RORA, FA2H, GPRC5A, ATP6V1D,
NMD3, LGR5, IFT25, HSPH1, COQ10B, CCR7, TLR1, CCL20, COL11A1, IFI44L, GCA, H2AC6, ZNF195, EREG, MYRF, CEACAM6, CHORDC1, TNFRSF12A, NPC2, TIPARP, LCP2, GM2A, MRPS33, GMPR, KRT5,
CASP10, CCN2, AHR, WTAP, TM4SF1, HSPA8, H2BC12, SH3BGR, HCK, KCTD12, HCP5, FCGR2B, NT5E, UBE2D1, KLF2, BAG2, SCPEP1, RASGRP1, CCNB1IP1, P4HA1, PI3, P2RY13, HLA-DMB, SERINC5, SDHAF3,
PYCARD, GNAO1, HBD, HIGD1A, SNAI2, SYNE3, NUP58, SRPX2, MYB, FCGR2A, NIBAN1, SLC7A7, ELOC, SPATS2L, MARCKSL1, CAMP, TPK1, SERPINF1, S100B, VCAN, ELL2, SLC15A2, PDZK1IP1, UBE2L6, MAL

Decreased expression (249):
GAPDH, MAP7, CPS1, SLC26A2, FHL1, GNAS, LPCAT1, MTUS1, MYH11, ZDHHC6, RBM34, PBX1, SYNM, OLFM1, GPM6A, BMP6, RGS5, TM9SF3, HMG20B, CHEK2, SLC6A8, RBPMS, L1CAM, DES, TNS1,
FCN3, NR2F1, MAOB, EIF5A, UBE2S, CLU, KIF20A, GSTT1, TRIP13, DPYSL3, SLC24A3, IGFBP5, MN1, GPX3, GTSE1, STON1, BCAP31, EEF1A2, NES, PPP1R3C, REEP1, MGP, TXNIP, SFRP1, ACKR3,
KANK2, CADM1, ID1, AQP1, IGF1, FOXF1, PDE2A, HYOU1, MYBL2, SLC25A1, ACTG2, PDIA3, NFASC, TENT4A, HIRA, CHGB, RHOBTB3, SLIT2, TAF15, KIFC1, FBLN5, TSEN34, CDIPT, ACTB, SRSF1,
HGSNAT, LRP5, ASF1B, WFDC1, FABP4, IMPA2, RRBP1, CDC20, AURKB, TPM2, LUM, HOXC10, TLE2, FOXM1, NCAM1, TFPI, LTBP2, EEF2, DLST, ASPM, ADGRG6, CCNB1, SOWAHC, KRT18, SDHAP1,
KANK1, ACAT2, PTBP1, TRIM14, HELLS, SEMA5A, CDC25B, MOGS, CNR1, ADCY9, FXYD6, RNASEH2A, GAS1, SDHA, IRAK1, MYBL1, PCSK1, GPR161, GNA11, PCK1, PRPF8, CNNM3, KIF11, ACD, PDLIM3,
CRIP2, NCAPD2, PLXND1, CES1, PLA2G2A, EPRS1, XYLT1, ALDH18A1, HEY1, PDXDC1, PRKD3, GALNT14, GRK5, TACC2, TMSB15A, COL4A6, PDGFRL, LIG1, COL4A3, GUSBP3, IMPDH2, SFXN3, PMM2, MXI1, COPA,
RAD23B, SHB, SLC1A1, U2AF1, GNAZ, NUCB1, APPBP2, BMP2, ADIRF, ABHD17A, MGLL, PRDX2, MFAP4, SNX1, PRR11, LTBP4, MMRN1, PRUNE2, TSPAN12, ESPL1, PDZRN3, VWF, SLCO4A1, FASN, FAM120A,
IGFBP2, CTBP2, PDGFD, FUT1, RPL13, TMEM158, HMGN5, HNRNPA2B1, TFF1, DCAF10, TMCC1, UNG, ELF5, VCP, NEMP1, TMEM100, PODXL, CREB3L2, KCNK3, CDCA3, INSM1, SHMT1, MBD1, JAM2, MEX3D,
ISOC2, CHRDL1, KCNQ2, NUCLEOLIN, KDR, TCIM, FMO2, EPN2, NF2, CASP2, PBX3, LSS, CTSA, G6PD, CEP55, GTF2H4, ERF, SMTN, CDH5, PIAS4, SDC2, ARL6IP1, BIRC5, ITPKB, ARNT2,
CCNB2, AOC3, DIXDC1, PACSIN2, DACH1, NFIB, SCD, TMED9, OIP5, CDC25C, HACL2, PCGF2, SUV39H1, IL13RA2, ICMT, MAEA, SMARCC2, RPS4Y1, NSD2, WDTC1, A2M, SRPX, KIF18B, ST6GAL1

Set: TNFRSF10C
tumor necrosis factor receptor superfamily, member 10c, decoy without an intracellular domain. The protein encoded by this gene is a member of the TNF-receptor superfamily. This receptor contains an extracellular TRAIL-binding domain and a transmembrane domain, but no cytoplasmic death domain. This receptor is not capable of inducing apoptosis, and is thought to function as an antagonistic receptor that protects cells from TRAIL-induced apoptosis. This gene was found to be a p53-regulated DNA damage-inducible gene. The expression of this gene was detected in many normal tissues but not in most cancer cell lines, which may explain the specific sensitivity of cancer cells to the apoptosis-inducing activity of TRAIL. [provided by RefSeq, Jul 2008] (NCBI Entrez Gene Database, 8794)
Link: https://ncbi.nlm.nih.gov/gene/8794
